GATA3 (DataSet_03_102)
Homo sapiens, KnockTF

Method: differential expression after knockdown or knockout of a transcription factor or cofactor; direction is not given

Most changed genes, in the source's order (500):
CEACAM6, AKR1B10, TFF3, PCDH8, OXTR, NOX5, FLRT3, S100P, CMPK2, CEACAM5, DLX2, PGR, CYP1A1, SPESP1, SYT13, TGFBI, CSGALNACT1, UBE2QL1, S100A14, CPE, ABCA12, CXCR4, DLX1, NFKBIZ, EGR3,
PCDH19, SERHL2, RSPH1, PREX1, FGF13, PCP4, BATF2, NR1D2, ISG20, IFIT1, GALNT12, CDH18, SECTM1, ST3GAL1, KRT81, SCNN1B, HHEX, IFI6, TGFB1I1, C2CD4A, LRP8, ACOX2, ASCL1, SPDYE2, AGR3,
CHAC1, IFIT3, C9orf152, HAPLN1, SLC2A10, PARP12, LAMB1, SLC7A5, NT5C2, SPNS2, MBOAT1, STRADB, ADORA2B, ADAM2, KAT2B, MALAT1, PLCB4, TNFRSF11B, STARD4, CYP2C8, TMEM192, H3C2, VGF, AP1S3, SAMD9,
FAM107B, SPIN1, SCUBE2, ENC1, COXFA4L3, RET, USP18, PTP4A1, ADIPOR2, ABCG2, H4C8, ABCG1, TRIM23, KLF4, KHDC1L, GYS1, RUNDC3B, SALL4, CHGA, MAP3K1, AKR1C3, FHOD1, LOC401052, AGPAT2, PSD,
TXNIP, THBD, CACNA2D2, MATN3, MT1X, ERC2, DDX60, APOBEC3B, SOX11, IRF7, KDELR3, SHFL, LOC200772, CAPN2, FOXA1, FN1, GDPD3, ANKRD36B, HSPA5, PPP1R10, TNIK, PCGEM1, SYT1, FOS, PARP9,
KIF26A, KLHL13, TMEM87B, TGM1, CCR3, PPP1R13L, ITGA3, ESF1, ANKRD34A, F3, XAF1, BSG, LYPD3, BAX, KIF16B, SLC37A3, SGO2, ASS1, ST8SIA4, TAP1, EPS8L1, ABCC3, CD55, IQCC, KLHL24,
LTB4R2, BIK, ATP6V0A4, ATRX, TNFRSF1A, B4GALT5, TMPRSS3, LIF, STOM, SP110, WASHC4, UBE2S, GHR, MT2A, RHOBTB1, MC1R, TPRA1, PLEKHA4, DUSP13B, ACSL1, BLNK, PSENEN, WIPI1, MYO5C, PCSK2,
PGBD5, ARMCX2, SOX9, MT1H, GEM, MAD2L2, MIPEP, ADGRF4, SIGMAR1, CYP11B2, S100A6, RPS6KC1, PAM, LRFN5, NR4A2, LDHC, DUSP4, AMIGO2, SLC4A3, KCNK15, PHGR1, SLC25A30, S100A9, RORC, CYP4F11,
PGBDF, CD14, DUSP9, CCR10, PELP1, RRAGB, BTG2, CCDC137, FUT1, MFSD6, GOLT1A, GDAP1L1, RACGAP1, BBX, UPK3B, RPS6KA1, YIPF1, APOD, CGREF1, SHC4, PLPP1, MAP7D1, CAV1, HOXA1, ZNFX1,
NAIP, CREB3L4, RAI14, NALF2, SYT17, DDX60L, SLC39A7, IL5, TAP2, CASKIN2, IFIH1, AFAP1L2, MAP1S, ABCD1, FLII, LAMC1, NECTIN4, SRSF6, TMC6, N4BP3, KIF22, MAP1B, ZNF124, ADAMTS15, EPAS1,
DEPDC1, KLHDC3, CRISP3, DISP2, NMI, UNC13B, CBR3, BIRC6, PSD3, PKIB, MTCP1, PPARG, HECTD3, HERC2, ZP2, FKBP11, PPP1R14C, MYPOP, COLEC10, MORN2, TIMP3, FOLR1, VANGL2, WSB1, SLFN11,
CDA, IL4R, H2BC17, PLCXD3, IFIT5, GCHFR, HTR1E, TMEM63C, EOLA1, TOX2, TTC39C, PNPT1, H2AC17, EOLA2, FUT8, ZNF385A, EFNA1, SPTA1, NR5A1, AHR, DHRS11, ARHGDIB, HPDL, IL6, PLPP3,
DNAJC17, TOP2A, STT3A, RBM39, SNPH, SDHAF4, AVPI1, EFNB2, DDX55, CNNM3, CNFN, TMEM151A, HNRNPL, ENOX1, NFE2, BAG3, AREG, UST, SNRNP40, UGT1A1, MID1IP1, PNRC2, ANGPTL4, MAPK8IP2, SYBU,
ABCC5, MTSS1, AGR2, TTK, MYEOV, SCNN1A, PNPLA4, TAF4B, PRR11, RAB40AL, ADPRS, PRDM12, CCR1, GOLGA7B, P3H4, SUSD1, DNM1, EIF5A, KLHL28, INTS6L, CALCR, RALGAPB, SNORA21, RSBN1, H2AC6,
MAFB, RPRM, BDKRB2, H3C8, CTF1, C9orf78, P2RX5, GBF1, PRSS16, KCNN4, TEAD3, ZNF687, CBX5, CRYGD, ARHGEF10L, FOXJ3, GPCPD1, PHLDB1, TRUB2, DEGS1, PSAT1, WWP1, EGR1, ANO8, ALDOC,
DPCD, CRABP1, FAS, YPEL2, EVPL, HERC5, FOXI1, PLOD3, OAS2, TP53INP2, SLC16A6, TUBB6, MXD3, TLR5, ZSWIM3, SUSD2, PDIA3, GFPT1, STAT4, SGPP2, GPRC5A, ENO1, PMAIP1, ZBTB41, KRT9,
UAP1L1, G2E3, GEMIN5, CFAP107, PSMB9, SHC1, GNG13, UBE2Z, OPLAH, H2AC8, CSTB, SRGAP1, IRF2, BAIAP2L1, CYP26A1, DUSP6, GPC2, SULF1, CAMTA2, ZBTB24, PRICKLE2, PAIP2B, ARFGAP3, PRTG, PLEKHH1,
PKIA, MAD2L1, SEMA4C, ABL2, MAPK7, MATN4, COL24A1, DUSP5, LIAT1, CELSR2, PGM1, REEP6, DONSON, HACE1, C2CD2, GAS2L3, KIAA0753, PODXL, TMCC3, OCEL1, PODXL2, CDT1, H4C5, MT1F, KLK6,
OSBPL9, FKBP1B, THOC6, RDH5, TIGD1, PRKAG3, MANF, G6PD, SLC16A9, CHST7, KRT80, CCNJL, DNAJB11, UBN1, PUS7, ZNF624, CHIC2, FKBP9, UHMK1, CAPN8, ZNF749, PITX3, FSTL3, SLC41A1, USP35,
STRN4, HAND1, PCBP4, PPRC1, SYTL2, TRPC2, GOLGB1, TFF1, CMTM8, CKS2, JAKMIP1, SLC7A11, IQCE, PPIL4, SDC4, CCDC78, NUCB2, ZBTB6, ATG4A, LINC01588, TMPRSS11E, CDK2, WNT2B, NANP, MAP3K4
